# TUG1

Organism: Homo sapiens
Source: CM4AI KOLF21J CRISPRi Gene Perturbation Atlas, Harmonizome

Up-regulated genes (197):
DGLUCY, P2RY13, KAT2A, TNFSF8, SLC6A20, MUCL1, MYH13, RP9, IFNL4, SAMD5, TTC9B, ZG16B, CDHR5, GABRA6, OR56B4, ASB15, SELP, CATSPER1, SPEGNB, PCDHGA2, MAPK8IP2, ARLN, TGM4, ZNF75A, PKP1,
CHST5, IFIT1B, CCR2, FPR2, ALDOB, PHETA1, TNNI1, HRCT1, ZMAT2, VAX2, TXN2, MS4A15, TGM5, PTPN13, RESP18, SLC44A1, CPNE3, CCL1, CYP21A2, SPEF1, SCN3A, ACSL4, POLR2J, KLK2, SMARCC1,
KHSRP, ELSPBP1, DSC1, C13orf46, SMR3B, B4GALNT2, NACC1, SFTA2, TRIM74, TDRD9, TPP1, EPX, CLDN4, ZNF697, ATP6V1B1, DERPC, FUT5, VWDE, ETV3L, PAX8, POPDC2, STS, FOXF2, RSPH10B, ANKRD40CL,
QNG1, RSPO3, SPNS3, LRRC63, HES2, MBD3L1, CDK5R2, ERLEC1, CHRND, XPOT, OR2B6, OR10A4, KIF12, FZD1, FOXRED2, FAM90A12, SLC40A1, TRAPPC10, HBA2, COMTD1, DMRTC1, FAM180B, CIMIP2B, ARSH, TLR6,
SH3BP5, CIMIP6, NIBAN3, POTED, LY96, CSRP3, LRRC71, GSTT2, SLC25A10, PNPLA1, GOLGA8S, KLF1, OSBPL9, KCND3, FXR1, FIRRM, CHRM4, TMCO2, GPR174, GDF6, SEPHS2, LTK, VAV1, SSRP1, OXGR1,
OTP, TMEM151A, BIRC6, CFHR5, NRAP, KCNAB3, TBCC, NLRP6, MOS, APOBEC1, PLEKHS1, ZAR1, INPP5F, TNFSF15, RNPC3, RNF212, HSPD1, ADGRE3, OR3A1, CCDC87, NPFF, PROP1, HAO2, PHOX2A, GJA3,
ZNF329, CLDN14, OLAH, FBXO47, DYNLT4, C7orf78, FAM20C, WNT3A, TRIM7, H2AC16, LTB, BSCL2, LOC124904411, RCAN3, FAM90A26, TPTE, SMIM5, SPI1, GGTLC2, GNG5B, HINT3, NANOS3, HSPA14, DDX53, CFAP43,
SLC6A3, TGM2, ITGB2, AMIGO1, NNMT, ART4, LENG9, RBBP5, PIWIL3, POT1, DBNDD1, COX8C, SPRR2A, PCP4L1, LDLRAD1, DAG1, CXCL11, FGF17, APOD, MICU2, GSTT4, SETBP1
